# BRD-K94557542

Organism: Homo sapiens
Source: Harmonizome dataset LINCS L1000 CMAP Chemical Perturbation Consensus Signatures
Set type: small molecule perturbation
Association: gene-small molecule associations by differential expression of gene following small molecule perturbation
Measurement: gene expression by L1000 assay

Decreased expression (1):
RPS6
